Organism: Homo sapiens
Source: Enrichr library Sciplex Drug Perturbation Signatures 2025
Set type: genes differentially expressed after treatment with a drug or compound
Resource: https://jaspar.elixir.no/

Up-regulated or higher (499):
VPS72 FBXW8 STRN PCNX1 NRCAM CCNY PDIA4 STAU1 PPIA SERPINE1 PUM2 RHOQ RTN3 CRIM1 PITPNM2 TTF2 GRIN2B NAMPT BRCA1 ELOVL6 FOXJ3 GLE1 MCM7 SRSF2 CD44
RPS3 RPS8 ACACA SEPTIN9 SHMT2 SIK3 EEF1D ID3 SLC35B4 CCDC88A MCMBP RPS21 ALDH3A1 ACLY EEF2K PPDPF TMCC1 REV3L UBE2Z ANXA7 HCFC1 SNX6 NT5C2 SAMD1 THRAP3
BASP1 NRIP1 LONP2 EXOC5 VEZT INTS1 UBTF KRT7 EMC3 SEMA3A FADS2 TSR1 EEPD1 ITFG2 ADGRG6 FXYD5 TNFRSF21 RPS19 TSEN2 APRT NUBP2 MSH6 TMEM135 SECISBP2 GCLM
IRF2BP2 RPAP3 CSNK1G3 UQCRC1 CAND1 RPL5 PARK7 SMG1 ASPH CHKA GNL3L KIF20B RPL37 LARP4B HNRNPUL1 KIRREL1 TCF12 MAP2K1 PHB1 ZMYND8 GTF3C1 SLC38A1 CBX5 UBTD2 MZT2B
AP2S1 BAZ2B GNB1 MRTFB HP1BP3 ANP32B RAB33B HNRNPR NR3C1 LDLRAD3 CMIP ABCC1 TMSB10 ATRX LARP1 SNRPB TKT STK32B FLNB MDM2 HSPA5 UGDH MBNL1 CTCF RPL35
SIK2 FLNA TTLL4 ANKRD50 IGF2BP1 NUP88 FAT1 ABI2 RSPO3 OTUB1 PTRH2 TRIM66 KMT2A MPRIP COX6A1 SBNO1 PACS1 CDK4 ELF3 CCT7 ABHD18 NRP1 IMPA2 TMED3 VCP
MAP4 RTN4 TUBB6 UQCRC2 HSP90B1 ADAM17 NAT8 AKAP10 PCDH9 SMURF1 RB1 GANAB NR2C2 SCD IKBKB SLC12A2 ERC2 PFKP RSF1 MEGF9 USP42 YY1 ZNF207 TMBIM6 TUSC3
GFOD2 GPBP1L1 CTNNA1 BZW1 NAV2 CALR USP25 MAP3K2 HEATR1 SNX17 ASCC3 TCF7L2 LDHB EBAG9 PRSS23 POGZ RCOR1 DCBLD2 CLPTM1 DICER1 TOM1L1 ITGA3 P4HB CACNA2D1 RPS24
RPS2 ALDH1A1 AKR1C1 FBXW7 OSMR IGFBP4 TM7SF3 KAT6B PWWP2A FOXN2 LDLR RSRP1 UBE2O BLVRB SLC2A3 ARPC2 MAP1B TMEM120B BFAR CNNM1 LMNB2 SYNE2 VGLL4 ATP6V0E1 ACTN1
CAPRIN1 PPP3CA USP3 ANXA11 BZW2 NPEPPS OSBP DDX5 ENO1 DCLRE1C GINS1 FNDC3B NAA16 VAC14 CCDC47 RAPGEF2 WDR35 SMIM14 MAP2K5 PPFIA1 EFR3B KIF1B USP47 S100A6 MKI67
FAR1 COP1 S100A10 RPS5 CDK16 FGFR1 FNBP4 PGRMC2 LRP5 TUG1 SKAP2 BCL2L1 PLS3 RPL36A RORA TTC27 ROCK2 ARHGAP29 MYO1B SLC7A5 WDR12 PFN1 UQCRQ IPO7 EXOC4
RAB14 SYNCRIP RPL31 MTDH DERA CAVIN1 PYGB GRB2 TTF1 GPBP1 MPG SLIT3 RPS4X SETX DNM2 CUEDC1 CKAP4 GLYR1 GRAMD1B HMG20A CBX1 KRT18 PLD3 POTEF WDHD1
STXBP3 RPL34 SAMD4B ATG2B ARL6IP1 SLC39A14 DHX15 CMPK1 PTPN13 ZFYVE9 FTL SAFB MAPK10 CBR1 AKR1C2 CD63 BCL9L CDK5RAP2 HUWE1 ANXA1 HMGB3 TPI1 HPGD MACF1 EIPR1
HNRNPAB NUCB1 SPTBN1 MED13 AK8 CLU FAF2 SET ATXN2 CCT2 POFUT4 PTGES2 RPL26 COX5B MRPS27 RPLP1 LRRC8A DDX56 HSPA12A MAML2 DIAPH1 SMC4 DHCR7 MAVS BNC2
RHEB MAP3K20 DOCK10 CYRIB RPS6KA3 TEAD1 RBM47 YWHAB MLKL PRRC2C RNF10 MYO10 CLSTN1 RPL6 DIAPH3 EIF2AK2 TXNRD1 RAB10 SFPQ VIM GPC1 PIGF RNASEH1 KDM3B ZDHHC5
TEX10 TRAM1 TTK NCOA3 RASSF9 LMNA PTPN9 WWTR1 BMP6 USP22 NAXE RYBP RNF149 KPNB1 KRT81 FBXO17 MAST4 CELSR1 IBTK AGO3 PRDX5 ITGAV NUP153 DSPP JAK1
MMS22L WDR62 NEDD9 GIGYF2 PKN2 SPATS2 KLHL18 CHST11 NRG4 TMOD3 KAT6A IQGAP1 RNF213 RUSC2 SSRP1 ABCF1 CCT6A RBMS1 NFIB RRM2 COPE PPP1CA PLP2 DDX6 HSPD1
RPS29 NETO2 PDLIM1 GAPDH DDX27 KRT8 OTUD7B DGUOK PA2G4 MFGE8 EIF4G2 RPLP2 MARCHF7 CCT3 MIMS1 WDR11 PRKDC NR6A1 FRMD5 ANXA2 LIMCH1 BICRAL RPL7A PTTG1IP ATG7
LRRC23 CENPF TNFRSF10D LTBR ADAM10 NPLOC4 B4GALT5 NOLC1 PPP2R5A QSER1 CTSL ATP1B1 ESYT2 GSR PDLIM5 KDELR2 KIFAP3 RAP1GDS1 GSTP1 FUT8 UBE3D MRPL13 CTSD RACK1 FIGN
PTPRS EYA4 HSD17B4 CD81 ACTG1 LRRC41 RBFOX3 EPRS1 DSTN ATP5F1E RPS6 FOXK2 ACTN4 EPAS1 PPP1R12A FTH1 KTN1 SMARCA1 SACS HSPA4 NRG2 LIMD1 RPS11 ENAH

Down-regulated or lower (498):
TAOK3, DNAAF9, PER2, TAOK1, ARHGAP12, ZSWIM7, DOCK1, BLTP2, DOCK4, WDR20, SLC22A3, MUC5AC, IFT88, ITSN1, DENND4A, HNRNPL, TCP11L1, TRIO, KLF12, WDR72, SRPK1, SLTM, RAB1A, MUC5B, SPIRE1,
RPS16, AKT3, LRPPRC, PLAUR, S100A4, CHD6, UBE4B, ACACB, CACNA1D, UNK, CORO1C, RNF13, CST1, ALDH2, EGFR, ITGB5, TP63, MYL12A, MYO18A, JPT1, ABLIM1, ABCC2, PDE10A, ELL2, AKR1B10,
IL6ST, PTPRM, EPHX1, PLEKHH2, CSTPP1, GPCPD1, ERBB3, KLHDC10, PIKFYVE, SIN3A, OPHN1, VRK2, UBC, SYNGR2, TMEM41B, STAT3, GPHN, IST1, SPATS2L, CNST, CAPNS1, ARRB1, CPNE8, SLC25A13, TSC2,
CPPED1, ABCC3, CYP24A1, MLPH, RSRC2, JMJD1C, TFPI, UTRN, EMC1, LARGE1, MPZL1, KAT2B, HIF1A, ZNF638, SCMH1, WWC2, SESTD1, GPATCH8, YBX3, PAPPA, SLC2A13, COX5A, SPRED2, TTC28, PRKD3,
WDR45B, UTP6, PKM, EGLN1, ARHGAP18, CDC42BPB, REEP3, TNS3, PROS1, GRB14, ALDH3A2, VTI1A, SCAI, P3H2, FOSL1, ADCY9, ANAPC16, SPG11, ETF1, NFX1, IGF2BP3, DGKH, RFWD3, TASOR2, XPNPEP1,
KLHL23, CDKAL1, CCSER2, ANKIB1, NRG1, RB1CC1, SUCLG2, DYRK1A, CUL3, HADHA, ATE1, MICU1, LMTK2, PIK3C2A, SERINC1, PDE7B, PPIG, CDC73, PABPC1, PIBF1, NFIA, HNRNPH1, TDRP, CPNE4, PPM1G,
WWOX, SH3RF1, PCNX2, MAP4K4, MORF4L2, LUC7L3, PRR12, THSD4, FNBP1, DLGAP3, MRRF, RBM6, GPX2, SHANK2, CYB5B, LRRK2, FHIT, PRKCA, ZNF618, CLIP2, BMPR2, INTS7, SLC25A43, PAN3, ELMO1,
GPATCH2, IWS1, ODR4, TBCD, LRRFIP1, EXT1, ARIH1, KIF3B, SMARCA4, RPS17, FAM222B, RPL9, AUH, IL6R, CALD1, LHFPL2, LNX1, PTAR1, UACA, KIAA0586, PLEKHA6, PPP4R3A, KIFC3, FCGBP, WDR26,
COA1, MYO1E, SLC39A11, ABHD2, LUC7L, ZFC3H1, DNTTIP2, TUBGCP2, KCMF1, SLC38A2, TNRC18, RAP1B, PAFAH1B1, POFUT3, KARS1, UBE2B, KLHDC4, SH3PXD2A, HSD17B14, ACSF3, CA12, VKORC1L1, BCAS3, FN1, MYO1D,
CDK13, MSH3, MSI2, TBC1D8, MFF, DHRS3, EZH1, MCU, EHBP1, TOB1, ARID1B, PDXDC1, PHF21A, CBFB, PRPF39, PITPNC1, ARHGEF12, KPNA3, TNRC6B, LCLAT1, SERBP1, NOVA1, TFDP2, SPIDR, FAF1,
CNIH4, LPGAT1, SCAMP3, NUP93, R3HDM1, RIN2, GBE1, SLC23A1, PARN, SQSTM1, HGD, DNMT3A, MAP2K4, MGRN1, NFAT5, OGA, DROSHA, ARHGAP26, SUPT16H, CASD1, FANCD2, ERC1, PLCB1, PLIN3, ZC3H8,
NLK, NIN, PLEKHA1, CDK19, ZNF609, TTC17, GNPDA1, NINL, CMTM4, MAP3K1, GPC6, MTCL2, AOPEP, LRMDA, MLLT10, ZNF407, LAMB1, NCOA1, POM121C, IQCE, AKAP13, ABTB3, S100A11, PDE8A, ZC3H3,
PHIP, AFF4, TPD52L1, ERRFI1, OLA1, CREB3L2, COMMD10, CCAR1, ATXN1, ARFGEF3, NEO1, CRK, TRERF1, C2CD5, CHCHD3, ARL4C, EPN2, TSC22D2, AFF1, HIP1, REEP5, KATNBL1, ZBTB20, MFHAS1, RALGAPA1,
ANKH, RHPN2, STX8, USP34, SLC35F3, SAP30BP, FKBP11, SEC11A, GRAMD1A, RERE, RNF111, NSD3, RASEF, CNTNAP3B, SNX14, NR2C1, PIK3C3, WWP1, DNAH14, PLEKHG2, PARD3B, DOCK9, PPP1R13B, GDNF, NBEAL1,
BRIP1, EVA1C, FOXP1, TMC5, OSBPL10, ATP6V1A, LGR4, JMY, EFNA5, ATP9B, TRIOBP, IRS2, NOSTRIN, PSME4, XPNPEP3, PIP5K1A, FCHSD2, IKBIP, PLEKHA7, KIF13B, UBE2E1, EXOC6B, RAI14, CLASP2, RAD9A,
SSH1, TAF2, FILIP1, MYO9A, AGAP1, PARD3, ELP4, SH2D4A, ORC3, ELP3, TPM4, USP53, LDAH, SFMBT2, PCMTD1, ASAP1, BTRC, CNOT6, GALNT1, NBEA, BAIAP2L1, FAM107B, AHI1, ABL2, SGSM2,
ANK3, ARHGAP35, LGALS12, NHSL1, RPN1, KCNN4, RANBP9, GALNT11, PLA2G4A, IMMP2L, PPP2CB, HSPA9, CENPP, BMPR1A, RBPMS, GLS2, SIPA1L3, GLIS3, CREBBP, SLPI, PTGR1, SGO2, CHD9, CAMTA1, PHLPP1,
ANKRD11, PDE4D, GTF2IRD1, POC1B, PTBP2, BTG1, FKBP5, PPA2, PLCB4, SP3, COL27A1, ZSWIM6, SLC20A2, RNF19A, TXN2, TNPO1, ATRN, TCF25, ZFHX3, NUCKS1, BMPR1B, TBL1XR1, PTK2, SLC22A23, PLEKHM3,
DAPK1, CPT1A, WNK1, ATOSA, ATP9A, PCDHB16, CUL1, RILPL2, BCAS1, SDK2, CLIP1, ELOF1, ZFR, KIAA0232, ATP2B4, CAMK2G, RICTOR, PRELID2, IDE, USP15, SPNS1, UBAP1, MBTD1, PARPBP, CUX1,
CCNK, LRP10, LATS2, DUSP4, RPL4, BIRC6, FGF13, ARHGEF28, CNKSR3, GMDS, RBM20, MKLN1, TM9SF4, PTPN12, AKAP9, RAPH1, CFLAR, IGF2BP2, MED13L, TPX2, BPTF, NPAS2, NUFIP2

Gene list: A549 SIRTINOL 10NM 24H
